Gene set: 3d TRI
Species: Rattus norvegicus
Database: Enrichr library TG GATES 2020
Set type: genes differentially expressed in rat or human cells and tissues after a compound
Resource: https://toxico.nibiohn.go.jp/english/

Genes (49):
- Abtb3 (ankyrin repeat and BTB domain containing 3)
- Acly (ATP citrate lyase)
- Adgre1 (adhesion G protein-coupled receptor E1)
- Akap8l (A-kinase anchoring protein 8 like)
- Akr1b7 (aldo-keto reductase family 1, member B7)
- Aspm (assembly factor for spindle microtubules)
- Bcl3 (BCL3, transcription coactivator)
- Bub1 (BUB1 mitotic checkpoint serine/threonine kinase)
- Cav2 (caveolin 2)
- Cdc14a (cell division cycle 14A)
- Cdc20 (cell division cycle 20)
- Cyb5b (cytochrome b5 type B)
- Cyp3a18 (cytochrome P450, family 3, subfamily a, polypeptide 18)
- Dynlt3 (dynein light chain Tctex-type 3)
- Fabp2 (fatty acid binding protein 2)
- Frat2 (FRAT regulator of WNT signaling pathway 2)
- Gpx2 (glutathione peroxidase 2)
- Greb1l (GREB1 like retinoic acid receptor coactivator)
- Hhex (hematopoietically expressed homeobox)
- Ifnar2 (interferon alpha and beta receptor subunit 2)
- Inmt (indolethylamine N-methyltransferase)
- Knstrn (kinetochore-localized astrin/SPAG5 binding protein)
- Lgalsl (galectin-like)
- LOC100912031 (uncharacterized LOC100912031)
- LOC100912093
- LOC102546432
- Ltc4s (leukotriene C4 synthase)
- Mab21l3 (mab-21 like 3)
- Nqo1 (NAD(P)H quinone dehydrogenase 1)
- Padi1 (peptidyl arginine deiminase 1)
- Phgdh (phosphoglycerate dehydrogenase)
- Plin2 (perilipin 2)
- Pnpla3 (patatin like domain 3, 1-acylglycerol-3-phosphate O-acyltransferase)
- Popdc2 (popeye domain cAMP effector 2)
- Rab15 (RAB15, member RAS oncogene family)
- Rad51b (RAD51 paralog B)
- Rbm39 (RNA binding motif protein 39)
- Rgs3 (regulator of G-protein signaling 3)
- Rock2 (Rho-associated coiled-coil containing protein kinase 2)
- Rt1-ec2 (RT1 class Ib, locus EC2)
- Sgk1 (serum/glucocorticoid regulated kinase 1)
- Slc22a8 (solute carrier family 22 member 8)
- Slco1a6 (solute carrier organic anion transporter family, member 1a6)
- Sltm (SAFB-like, transcription modulator)
- Taf1d (TATA-box binding protein associated factor, RNA polymerase I subunit D)
- Tent5a (terminal nucleotidyltransferase 5A)
- Tmed3 (transmembrane p24 trafficking protein 3)
- Tmem135 (transmembrane protein 135)
- Wdr95 (WD40 repeat domain 95)
